Gene set: Neratinib_SW 1088
Species: Homo sapiens
Database: Harmonizome dataset Tahoe Therapeutics Tahoe 100M Perturbation Atlas
Description: Neratinib perturbation in SW 1088 cell line (Tahoe Therapeutics)
Set type: drug perturbation
Association: gene-drug perturbation associations by differential expression of gene following drug perturbation
Measurement: gene expression by RNA-seq

Increased expression (100):
- COL6A3 (collagen type VI alpha 3 chain)
- FTH1 (ferritin heavy chain 1)
- MATR3 (matrin 3)
- FAM13A (family with sequence similarity 13 member A)
- TRA2A (transformer 2 alpha homolog)
- ARRDC3 (arrestin domain containing 3)
- HYCC1 (hyccin PI4KA lipid kinase complex subunit 1)
- KLF7 (KLF transcription factor 7)
- CBX3 (chromobox 3)
- ZNF148 (zinc finger protein 148)
- CCDC14 (coiled-coil domain containing 14)
- ELL2 (elongation factor for RNA polymerase II 2)
- MAP1B (microtubule associated protein 1B)
- NUP58 (nucleoporin 58)
- SPAG9 (sperm associated antigen 9)
- IL6ST (interleukin 6 cytokine family signal transducer)
- RTN4 (reticulon 4)
- ZBTB20 (zinc finger and BTB domain containing 20)
- WDR43 (WD repeat domain 43)
- CAPZA2 (capping actin protein of muscle Z-line subunit alpha 2)
- USP9X (ubiquitin specific peptidase 9 X-linked)
- RAB8B (RAB8B, member RAS oncogene family)
- ANXA5 (annexin A5)
- MT1X (metallothionein 1X)
- DPY19L1 (dpy-19 like C-mannosyltransferase 1)
- SEM1 (SEM1 26S proteasome subunit)
- PCBP2 (poly(rC) binding protein 2)
- DCP2 (decapping mRNA 2)
- NR3C1 (nuclear receptor subfamily 3 group C member 1)
- EGLN1 (egl-9 family hypoxia inducible factor 1)
- TRIO (trio Rho guanine nucleotide exchange factor)
- ATP13A3 (ATPase 13A3)
- ZNF451 (zinc finger protein 451)
- RIOK3 (RIO kinase 3)
- CADM1 (cell adhesion molecule 1)
- SFXN1 (sideroflexin 1)
- MED13L (mediator complex subunit 13L)
- ZC3HAV1 (zinc finger CCCH-type containing, antiviral 1)
- MEF2A (myocyte enhancer factor 2A)
- PPP2R2A (protein phosphatase 2 regulatory subunit Balpha)
- PPIL4 (peptidylprolyl isomerase like 4)
- STK4 (serine/threonine kinase 4)
- FXR1 (FMR1 autosomal homolog 1)
- HNRNPR (heterogeneous nuclear ribonucleoprotein R)
- NKD1 (NKD inhibitor of Wnt signaling pathway 1)
- SFPQ (splicing factor proline and glutamine rich)
- RBM25 (RNA binding motif protein 25)
- PDE4D (phosphodiesterase 4D)
- ERRFI1 (ERBB receptor feedback inhibitor 1)
- RNF24 (ring finger protein 24)
- AKAP9 (A-kinase anchoring protein 9)
- EIF4B (eukaryotic translation initiation factor 4B)
- NCKAP1 (NCK associated protein 1)
- AVL9 (AVL9 cell migration associated)
- RPN2 (ribophorin II)
- H2AZ2 (H2A.Z variant histone 2)
- ARHGAP26 (Rho GTPase activating protein 26)
- SCAF8 (SR-related CTD associated factor 8)
- OLA1 (Obg like ATPase 1)
- IL6 (interleukin 6)
- ZCCHC7 (zinc finger CCHC-type containing 7)
- FOSL1 (FOS like 1, AP-1 transcription factor subunit)
- TXNL1 (thioredoxin like 1)
- DSCAM (DS cell adhesion molecule)
- SYT1 (synaptotagmin 1)
- FEM1C (fem-1 homolog C)
- WTAP (WT1 associated protein)
- PUM1 (pumilio RNA binding family member 1)
- GARS1 (glycyl-tRNA synthetase 1)
- NUDCD3 (NudC domain containing 3)
- UGCG (UDP-glucose ceramide glucosyltransferase)
- SRSF1 (serine and arginine rich splicing factor 1)
- RPL21 (ribosomal protein L21)
- USP12 (ubiquitin specific peptidase 12)
- SRRM2 (serine/arginine repetitive matrix 2)
- COL5A2 (collagen type V alpha 2 chain)
- NIPBL (NIPBL cohesin loading factor)
- MT2A (metallothionein 2A)
- CHIC2 (cysteine rich hydrophobic domain 2)
- GMDS (GDP-mannose 4,6-dehydratase)
- LOXL2 (lysyl oxidase like 2)
- SOD2 (superoxide dismutase 2)
- MARCHF7 (membrane associated ring-CH-type finger 7)
- OSBPL9 (oxysterol binding protein like 9)
- SCAF11 (SR-related CTD associated factor 11)
- SAMD4A (sterile alpha motif domain containing 4A)
- MED14 (mediator complex subunit 14)
- EWSR1 (EWS RNA binding protein 1)
- TXNIP (thioredoxin interacting protein)
- BTAF1 (B-TFIID TATA-box binding protein associated factor 1)
- GNAI3 (G protein subunit alpha i3)
- KDM6A (lysine demethylase 6A)
- MICAL2 (microtubule associated monooxygenase, calponin and LIM domain containing 2)
- PALM2AKAP2 (PALM2 and AKAP2 fusion)
- RYBP (RING1 and YY1 binding protein)
- EFCAB11 (EF-hand calcium binding domain 11)
- KDM1A (lysine demethylase 1A)
- PTMS (parathymosin)
- MED12 (mediator complex subunit 12)
- INVS (inversin)

Decreased expression (100):
- GAPDH (glyceraldehyde-3-phosphate dehydrogenase)
- VIM (vimentin)
- TGFBI (transforming growth factor beta induced)
- HSP90B1 (heat shock protein 90 beta family member 1)
- HSPA5 (heat shock protein family A (Hsp70) member 5)
- HLA-B (major histocompatibility complex, class I, B)
- FN1 (fibronectin 1)
- TIMP3 (TIMP metallopeptidase inhibitor 3)
- TMSB10 (thymosin beta 10)
- TMEM158 (transmembrane protein 158)
- COL1A1 (collagen type I alpha 1 chain)
- PTMA (prothymosin alpha)
- TPT1 (tumor protein, translationally-controlled 1)
- ENO1 (enolase 1)
- HLA-C (major histocompatibility complex, class I, C)
- EGFR (epidermal growth factor receptor)
- CALR (calreticulin)
- CDH13 (cadherin 13)
- LGALS1 (galectin 1)
- S100A10 (S100 calcium binding protein A10)
- COL5A1 (collagen type V alpha 1 chain)
- RPL34 (ribosomal protein L34)
- SERPINE2 (serpin family E member 2)
- SERPINE1 (serpin family E member 1)
- CAVIN1 (caveolae associated protein 1)
- F3 (coagulation factor III, tissue factor)
- CANX (calnexin)
- WSB1 (WD repeat and SOCS box containing 1)
- POTEF (POTE ankyrin domain family member F)
- SEC24D (SEC24 homolog D, COPII component)
- P4HA2 (prolyl 4-hydroxylase subunit alpha 2)
- CALU (calumenin)
- PGK1 (phosphoglycerate kinase 1)
- RRBP1 (ribosome binding protein 1)
- PKM (pyruvate kinase M1/2)
- NRXN3 (neurexin 3)
- PSD3 (pleckstrin and Sec7 domain containing 3)
- FTL (ferritin light chain)
- RPL37 (ribosomal protein L37)
- IGFBP3 (insulin like growth factor binding protein 3)
- PDIA4 (protein disulfide isomerase family A member 4)
- ADM (adrenomedullin)
- EXT1 (exostosin glycosyltransferase 1)
- RPLP1 (ribosomal protein lateral stalk subunit P1)
- GBE1 (1,4-alpha-glucan branching enzyme 1)
- TPM4 (tropomyosin 4)
- NDRG1 (N-myc downstream regulated 1)
- RABGEF1 (RAB guanine nucleotide exchange factor 1)
- PLOD2 (procollagen-lysine,2-oxoglutarate 5-dioxygenase 2)
- CD44 (CD44 molecule (IN blood group))
- SLC25A37 (solute carrier family 25 member 37)
- RPS23 (ribosomal protein S23)
- LMNA (lamin A/C)
- GCC2 (GRIP and coiled-coil domain containing 2)
- DPYD (dihydropyrimidine dehydrogenase)
- VDAC1 (voltage dependent anion channel 1)
- HM13 (histocompatibility minor 13)
- COPB1 (coat protein complex I subunit beta 1)
- LIMS1 (LIM zinc finger domain containing 1)
- YIPF5 (Yip1 domain family member 5)
- B2M (beta-2-microglobulin)
- RPL37A (ribosomal protein L37a)
- SPDYA (speedy/RINGO cell cycle regulator family member A)
- CDK6 (cyclin dependent kinase 6)
- P4HB (prolyl 4-hydroxylase subunit beta)
- DNAH11 (dynein axonemal heavy chain 11)
- TRPC4AP (transient receptor potential cation channel subfamily C member 4 associated protein)
- PPIB (peptidylprolyl isomerase B)
- YWHAB (tyrosine 3-monooxygenase/tryptophan 5-monooxygenase activation protein beta)
- FKBP10 (FKBP prolyl isomerase 10)
- ITPR1 (inositol 1,4,5-trisphosphate receptor type 1)
- ERC2 (ELKS/RAB6-interacting/CAST family member 2)
- MACF1 (microtubule actin crosslinking factor 1)
- ZMYND8 (zinc finger MYND-type containing 8)
- HMGA2 (high mobility group AT-hook 2)
- VCP (valosin containing protein)
- STAU1 (staufen double-stranded RNA binding protein 1)
- RPS8 (ribosomal protein S8)
- TMED9 (transmembrane p24 trafficking protein 9)
- NAV1 (neuron navigator 1)
- FRMD4A (FERM domain containing 4A)
- COL6A1 (collagen type VI alpha 1 chain)
- RBMS3 (RNA binding motif single stranded interacting protein 3)
- GNAS (GNAS complex locus)
- RERE (arginine-glutamic acid dipeptide repeats)
- COPA (coat protein complex I subunit alpha)
- FBXO11 (F-box protein 11)
- ENO2 (enolase 2)
- SNX14 (sorting nexin 14)
- RPL35A (ribosomal protein L35a)
- QKI (QKI, KH domain containing RNA binding)
- FNDC3B (fibronectin type III domain containing 3B)
- TFPI (tissue factor pathway inhibitor)
- CMIP (c-Maf inducing protein)
- RPL31 (ribosomal protein L31)
- CHD9 (chromodomain helicase DNA binding protein 9)
- TM4SF1 (transmembrane 4 L six family member 1)
- LDHA (lactate dehydrogenase A)
- RPL23 (ribosomal protein L23)
- CBFA2T2 (CBFA2/RUNX1 partner transcriptional co-repressor 2)
